Gene set: TAK-733_SW 1271
Species: Homo sapiens
Database: Harmonizome dataset Tahoe Therapeutics Tahoe 100M Perturbation Atlas
Description: TAK-733 perturbation in SW 1271 cell line (Tahoe Therapeutics)
Set type: drug perturbation
Association: gene-drug perturbation associations by differential expression of gene following drug perturbation
Measurement: gene expression by RNA-seq

Increased expression (100):
GAPDH, IGFBP3, SMAD3, LOC112694756, HIVEP2, MACF1, DST, FLNA, SVIL, LDHA, SMYD3, SAMD4A, EEF2, KCNMA1, ANXA2, NFE2L2, TRIO, CLIP1, MYH9, PLEC, IMMP2L, CRIM1, FMNL2, CEP250, ANO6,
SEMA3C, ATXN1, PKM, FNDC3B, AHNAK, SEPTIN9, MAP3K20, BIRC3, AHNAK2, BHLHE40, TXNRD1, RAD23B, INTS6, HNRNPU, SLC38A2, RUNX1, CD59, DCBLD2, HPCAL1, ABTB2, NCEH1, VPS13C, JARID2, PALM2AKAP2, DDX17,
HSP90AA1, PLOD2, NT5E, NIBAN2, PRRC2B, DYNC1H1, HSPA8, ENO1, BCAR3, GBE1, ERC2, SIK2, SSH1, ATP2B1, NBEA, PRKCA, DSCAM, PGK1, HNRNPH1, NONO, DDX5, GPRC5A, CTNNA1, ABL1, HSP90AB1,
DLGAP4, CAB39, NUMA1, MDGA2, TRRAP, ARRDC3, TMEM14B, ANKRD28, NCOA6, MAP3K2, SKIL, SPTAN1, ASPH, TRIM44, HNRNPA2B1, LOC102724023, MPRIP, SHB, RAB31, SH3KBP1, TMEM123, UBR5, SF3B1, TGFBR2, GPHN

Decreased expression (100):
- MT2A (metallothionein 2A)
- TMSB10 (thymosin beta 10)
- VIM (vimentin)
- PTMA (prothymosin alpha)
- HILPDA (hypoxia inducible lipid droplet associated)
- EGR1 (early growth response 1)
- DNER (delta/notch like EGF repeat containing)
- FTL (ferritin light chain)
- HSPA5 (heat shock protein family A (Hsp70) member 5)
- TM4SF1 (transmembrane 4 L six family member 1)
- RPL35A (ribosomal protein L35a)
- POLR2A (RNA polymerase II subunit A)
- RPL19 (ribosomal protein L19)
- SREK1 (splicing regulatory glutamic acid and lysine rich protein 1)
- HMGA2 (high mobility group AT-hook 2)
- ZC3HAV1 (zinc finger CCCH-type containing, antiviral 1)
- MIS18BP1 (MIS18 binding protein 1)
- IGF2 (insulin like growth factor 2)
- RPS29 (ribosomal protein S29)
- CCDC88A (coiled-coil and HOOK domain protein 88A)
- POTEF (POTE ankyrin domain family member F)
- RPLP1 (ribosomal protein lateral stalk subunit P1)
- TRA2A (transformer 2 alpha homolog)
- FTH1 (ferritin heavy chain 1)
- WSB1 (WD repeat and SOCS box containing 1)
- RPS13 (ribosomal protein S13)
- RPL37A (ribosomal protein L37a)
- AKAP9 (A-kinase anchoring protein 9)
- MORF4L2 (mortality factor 4 like 2)
- RPS6 (ribosomal protein S6)
- PIBF1 (progesterone immunomodulatory binding factor 1)
- SEMA3A (semaphorin 3A)
- ERO1A (endoplasmic reticulum oxidoreductase 1 alpha)
- DIAPH3 (diaphanous related formin 3)
- DYNLRB1 (dynein light chain roadblock-type 1)
- BTG1 (BTG anti-proliferation factor 1)
- NKTR (natural killer cell triggering receptor)
- RPL31 (ribosomal protein L31)
- S100A9 (S100 calcium binding protein A9)
- RPS11 (ribosomal protein S11)
- GOLGB1 (golgin B1)
- CAPRIN2 (caprin family member 2)
- GOLGA4 (golgin A4)
- SMC4 (structural maintenance of chromosomes 4)
- RAB1A (RAB1A, member RAS oncogene family)
- TPX2 (TPX2 microtubule nucleation factor)
- MRE11 (MRE11 double strand break repair nuclease)
- RPS25 (ribosomal protein S25)
- LRRFIP2 (LRR binding FLII interacting protein 2)
- ATP5F1E (ATP synthase F1 subunit epsilon)
- RPL7A (ribosomal protein L7a)
- RPL12 (ribosomal protein L12)
- RPS8 (ribosomal protein S8)
- TAOK3 (TAO kinase 3)
- HDLBP (high density lipoprotein binding protein)
- HM13 (histocompatibility minor 13)
- SASH1 (SAM and SH3 domain containing 1)
- YBX3 (Y-box binding protein 3)
- ARID4B (AT-rich interaction domain 4B)
- TIMP1 (TIMP metallopeptidase inhibitor 1)
- COG5 (component of oligomeric golgi complex 5)
- RPL5 (ribosomal protein L5)
- SYNCRIP (synaptotagmin binding cytoplasmic RNA interacting protein)
- TTC17 (tetratricopeptide repeat domain 17)
- ARID4A (AT-rich interaction domain 4A)
- ARL13B (ARF like GTPase 13B)
- RPS27A (ribosomal protein S27a)
- ELF2 (E74 like ETS transcription factor 2)
- CSNK1G3 (casein kinase 1 gamma 3)
- CBFA2T2 (CBFA2/RUNX1 partner transcriptional co-repressor 2)
- HMGA1 (high mobility group AT-hook 1)
- VDAC1 (voltage dependent anion channel 1)
- KMT2E (lysine methyltransferase 2E (inactive))
- RPLP2 (ribosomal protein lateral stalk subunit P2)
- NCOR1 (nuclear receptor corepressor 1)
- PDGFA (platelet derived growth factor subunit A)
- SCD (stearoyl-CoA desaturase)
- RPS14 (ribosomal protein S14)
- HP1BP3 (heterochromatin protein 1 binding protein 3)
- ANKRD37 (ankyrin repeat domain 37)
- MCL1 (MCL1 apoptosis regulator, BCL2 family member)
- ANAPC5 (anaphase promoting complex subunit 5)
- PNISR (PNN interacting serine and arginine rich protein)
- SERPINE1 (serpin family E member 1)
- CCNH (cyclin H)
- SETD5 (SET domain containing 5)
- UBE2D3 (ubiquitin conjugating enzyme E2 D3)
- DEK (DEK proto-oncogene)
- SERPINE2 (serpin family E member 2)
- EIF2A (eukaryotic translation initiation factor 2A)
- NASP (nuclear autoantigenic sperm protein)
- KIF20B (kinesin family member 20B)
- UBR2 (ubiquitin protein ligase E3 component n-recognin 2)
- HSP90B1 (heat shock protein 90 beta family member 1)
- LGALS1 (galectin 1)
- S100A6 (S100 calcium binding protein A6)
- CTNNB1 (catenin beta 1)
- RERE (arginine-glutamic acid dipeptide repeats)
- B2M (beta-2-microglobulin)
- SDCBP (syndecan binding protein)
